Set: LJP008 MCF7 24H-dasatinib-3.33
Species: Homo sapiens
Database: Enrichr library LINCS L1000 Chem Pert
Set type: genes differentially expressed after treatment with a drug or compound
Resource: https://clue.io/

Up-regulated or higher (40):
- CD36 (CD36 molecule (CD36 blood group))
- TXNIP (thioredoxin interacting protein)
- DDR1 (discoidin domain receptor tyrosine kinase 1)
- HSPA2 (heat shock protein family A (Hsp70) member 2)
- ZNF331 (zinc finger protein 331)
- FBN1 (fibrillin 1)
- CFI (complement factor I)
- ATP2B4 (ATPase plasma membrane Ca2+ transporting 4)
- GLUL (glutamate-ammonia ligase)
- DCN (decorin)
- TIMP3 (TIMP metallopeptidase inhibitor 3)
- ANGPTL2 (angiopoietin like 2)
- IER3 (immediate early response 3)
- DSP (desmoplakin)
- ITGB5 (integrin subunit beta 5)
- NNMT (nicotinamide N-methyltransferase)
- RAP1GAP (RAP1 GTPase activating protein)
- PLEKHB1 (pleckstrin homology domain containing B1)
- SLC27A2 (solute carrier family 27 member 2)
- SELENOP (selenoprotein P)
- CXCR4 (C-X-C motif chemokine receptor 4)
- RGS4 (regulator of G protein signaling 4)
- DDIT4 (DNA damage inducible transcript 4)
- CD163 (CD163 molecule)
- GPNMB (glycoprotein nmb)
- RNASE1 (ribonuclease A family member 1, pancreatic)
- DIO1 (iodothyronine deiodinase 1)
- ATP6V0E2 (ATPase H+ transporting V0 subunit e2)
- ECHDC2 (enoyl-CoA hydratase domain containing 2)
- A2M (alpha-2-macroglobulin)
- SPARC (secreted protein acidic and cysteine rich)
- VDAC1 (voltage dependent anion channel 1)
- SH3BP5 (SH3 domain binding protein 5)
- GPX3 (glutathione peroxidase 3)
- CXCL12 (C-X-C motif chemokine ligand 12)
- MMP2 (matrix metallopeptidase 2)
- ZNF91 (zinc finger protein 91)
- BCL2 (BCL2 apoptosis regulator)
- IGFBP3 (insulin like growth factor binding protein 3)
- PRDX2 (peroxiredoxin 2)

Down-regulated or lower (30):
- LCN2 (lipocalin 2)
- SRGN (serglycin)
- HNRNPL (heterogeneous nuclear ribonucleoprotein L)
- LAMP5 (lysosome associated membrane protein 5)
- CXCL5 (C-X-C motif chemokine ligand 5)
- PTCH1 (patched 1)
- AKR1B10 (aldo-keto reductase family 1 member B10)
- KDM5D (lysine demethylase 5D)
- COL4A6 (collagen type IV alpha 6 chain)
- MAPKAPK5 (MAPK activated protein kinase 5)
- NPY (neuropeptide Y)
- PLK1 (polo like kinase 1)
- SMAD3 (SMAD family member 3)
- FAM171A1 (family with sequence similarity 171 member A1)
- FGFR3 (fibroblast growth factor receptor 3)
- BAX (BCL2 associated X, apoptosis regulator)
- EIF1AY (eukaryotic translation initiation factor 1A Y-linked)
- MRPS2 (mitochondrial ribosomal protein S2)
- DDX3Y (DEAD-box helicase 3 Y-linked)
- LGALS4 (galectin 4)
- CDC42EP3 (CDC42 effector protein 3)
- S100A2 (S100 calcium binding protein A2)
- UCHL1 (ubiquitin C-terminal hydrolase L1)
- FLRT2 (fibronectin leucine rich transmembrane protein 2)
- FKBP1B (FKBP prolyl isomerase 1B)
- CXCL8 (C-X-C motif chemokine ligand 8)
- FABP1 (fatty acid binding protein 1)
- PLAC8 (placenta associated 8)
- NUDT11 (nudix hydrolase 11)
- CRYBG1 (crystallin beta-gamma domain containing 1)
